# Trimipramine

Organism: Homo sapiens
Source: Enrichr library LINCS L1000 Chem Pert Consensus Sigs
Set type: genes differentially expressed after treatment with a drug or compound
Resource: https://maayanlab.cloud/sigcom-lincs/#/Download

Up-regulated or higher (244):
AACS ABCC4 ACLY ACSL1 ACSL3 ACSL4 ADAMTS3 ADIPOQ AFF1 ALOX15B ALOX5 AMDHD2 AMIGO2 ANK2 APOD ARHGAP29 ASNS ASPN ASS1 ATAD2 ATP2A2 ATP8B1 ATXN7 BAZ2A BCHE
C1QB CA3 CAVIN3 CBX1 CCL8 CD163 CD36 CDC45 CDH6 CDK5RAP3 CFB CFD CFH CHAC1 CHRDL1 CILP COL10A1 COL14A1 COL16A1 COQ8A CP CREB1 CRY1 CRYAB CX3CR1
CXCL14 CYP51A1 DAPK1 DDX3Y DEGS1 DHCR24 DHCR7 DMXL2 DOCK9 DPT DPYSL2 E2F2 EIF1AY EML3 EPB41L3 ESPL1 FABP4 FADS1 FADS2 FBLN2 FBXW12 FCGR2B FDFT1 FDPS FGL2
FHL1 FKBP11 FMOD FOXJ3 FZD10 FZD2 GAB2 GAREM1 GGCT GLS GOLGA8A GPR88 GPX3 GREM1 GRP GTSE1 GUCY1A1 HAUS3 HAUS7 HELLS HERC1 HMG20B HMGCS1 HSPA1A HSPA8
ICE1 IDH1 IDI1 IFIT1 IFRD2 IGF1 IKZF1 INHBA INSIG1 IRAK1 IRS2 ITGAM ITIH5 JMJD6 KANK1 KDM5D KIF5B KLHDC10 KLHL41 KLK11 KLK5 KRT14 KRT7 LARP4 LDOC1
LGALS3BP LMO3 LPIN1 LRP8 LSAMP LSM5 LSS LUC7L3 LY6E LYPD1 MAEA MAGED1 MAST2 MBOAT7 ME1 MED13 MFAP5 MGLL MRPS30 MSMO1 MYBPC1 MYL2 MYOF NFIB NNMT
NOTCH2NLA NPIPB3 NPY1R NRCAM NSDHL NTRK2 NXN OGT OSBPL10 OXTR PAN2 PCP4 PDE10A PDE4DIP PDGFRL PDLIM3 PDLIM5 PDZD2 PEG10 PFKM PHTF2 PIP PLAAT3 PLEKHA5 PLEKHM1
PLIN1 PLK2 PLXNC1 PNISR PNN POLG2 POSTN PPARG PPP1R1A PRKAR2B PTGIS PTH2R PTN PTP4A3 PTPRE RAD9A RANBP6 REEP1 RPA1 RPS4Y1 RSF1 RTN1 RUNX1 SACS SC5D
SCD SCGB2A2 SCRIB SFRP1 SGCE SHMT2 SLC16A6 SLC20A1 SLC2A6 SLC30A1 SLC38A1 SLC43A3 SLC7A1 SLIT2 SMPX SORBS1 SOX11 SPON1 SQLE SRPX SSPN STAB1 STAP2 STIP1 SUV39H1
SYNM TAF5 THBS4 TIAM1 TLR7 TM9SF3 TMEM176A TMEM176B TMPRSS3 TNNI2 TNNT1 TRAPPC3 TRIO TSPYL5 TTN ZBED2 ZBTB18 ZFC3H1 ZNF160

Down-regulated or lower (246):
CAMP, DLK1, SAT1, PTCH1, GSTZ1, ADH1C, CHMP5, AQP3, RPP40, TARBP1, MAP7, JAG1, PERP, CYB5R4, FERMT1, DAXX, NLRP2, B4GALT4, HBD, RMND1, PRKD3, KLRB1, CXCL1, F2RL1, AP1S1,
PBX1, GSTP1, PLEKHA1, GSTO1, LMO4, PRKCQ, PTP4A1, PPM1H, S100P, RAB5C, TIMM22, PI3, LCN2, EIF5, IER2, SLC2A3, EREG, CD40, CD74, RBBP7, ID3, RASGRP1, CRIP1, DRC9, AKR1B10,
RAB13, DEFB1, TNFAIP3, S100A12, CDC42SE1, CLIC1, ANXA6, ID1, CSTA, STAR, APOA2, RGCC, ETHE1, CLU, IFITM1, U2AF1, HMGN1, KIF5C, CDC42, MARCKSL1, COX4I1, JUNB, TBXA2R, PEA15, DNASE1L3,
CCL20, COL6A3, DUOX2, CD69, RAD23B, ZFP36L2, STOM, LY75, SNCAIP, PHLDA1, SERPINA3, EPB41L4B, S100A8, SPRR3, SRC, NDRG2, CXCL8, BDH2, CEACAM6, IKBKE, FOSL1, NRN1, CNN3, GAPDH, TAGLN2,
ZNF274, IGFBP2, PEG3, CFAP298, CES2, SCD5, CXCL5, MMP12, TPM4, TP53I3, CHMP6, OLFM4, CDKN1A, IL2RG, MMP8, SLC6A14, A1CF, ELL2, MCL1, GDF3, FAIM, MMP9, BTG3, MS4A3, MAFF,
CDC20, OPHN1, CAMK2N1, AUTS2, BCL2A1, SPRR1B, GATM, ATG5, SERPINB1, TSPAN7, PACSIN3, DEFA4, GPM6B, GPSM3, ZFP36, ADM, LAPTM4B, CNN2, HSPB1, LTBP1, HBB, RELB, BLNK, KLF9, RAB25,
ARPC5, SCGB1A1, PRKACB, THBD, HAL, ARG1, DNMT3B, PKIG, BIRC3, KYNU, SELENOP, HPRT1, BAMBI, IRF6, PARM1, FEZ1, RNF167, FGFR3, ERH, MYL12B, DHRS9, CXCL3, TBX3, HNRNPL, CIAO3,
CHI3L1, GLIPR1, LTF, CLCA4, MSX1, CKB, RCAN1, SLC5A6, GJA1, BPI, PLLP, PPP2R3C, CCNB1IP1, ELANE, CXCL2, TREM1, CD52, PFN1, CEACAM8, IDE, MOCOS, ALDH5A1, LY6D, HSD11B2, DLST,
CBFB, LAMP3, SRGN, ATF3, CASP7, SLPI, MRPL39, HOPX, CAPZB, VAV3, FSCN1, DHRS3, HACD1, ZC3H12A, RHOB, PLEK2, COL6A1, CYP4B1, ADD3, S100A7, TGFBR2, IARS2, TGIF1, CLEC11A, ALDH2,
PTPRCAP, MAL, KRT13, MPO, ORM1, F3, PLAC8, ZYX, HYAL1, FAM171A1, PLIN3, CAPNS1, CXCL6, VSNL1, SMAGP, PTGS2, NEBL, LEFTY1, S100A9, CST7, CEMIP
